# LJP007 A549 24H-SB-525334-0.12

Organism: Homo sapiens
Source: Enrichr library LINCS L1000 Chem Pert
Set type: genes differentially expressed after treatment with a drug or compound
Resource: https://clue.io/

Up-regulated or higher (8):
MYO5C, OLFM4, ASS1, CLU, PDE4B, FCGBP, LCN2, WFDC2

Down-regulated or lower (9):
- ADH5 (alcohol dehydrogenase 5 (class III), chi polypeptide)
- FABP7 (fatty acid binding protein 7)
- HOPX (HOP homeobox)
- NFATC3 (nuclear factor of activated T cells 3)
- RGS4 (regulator of G protein signaling 4)
- SERPINE1 (serpin family E member 1)
- SPOCK1 (SPARC (osteonectin), cwcv and kazal like domains proteoglycan 1)
- TGFBI (transforming growth factor beta induced)
- TLR4 (toll like receptor 4)
